Organism: Rattus norvegicus
Source: Enrichr library Disease Perturbations from GEO
Set type: genes differentially expressed in disease samples or models against controls
Resource: http://www.ncbi.nlm.nih.gov/geo/

Up-regulated or higher (278):
Aars1, Acot7, Acot9, Akr1a1, Aldoa, Aldoc, Anxa5, Ap1s2, Arhgdib, Arhgdig, Arpc3, Asns, Atf4, Atp1b1, Atp5f1d, Atp5mc3, Atp6ap1l, Atp6v0d1, Atp6v0e2, Atp6v1a, Atp6v1f, Atp6v1g1, Atp6v1g2, Atraid, Auh,
Avp, Bcat1, Bscl2, Calb2, Calm2, Caly, Caprin2, Cartpt, Cck, Cd151, Cd164, Cd63, Cd81, Cfap20, Chac1, Chchd6, Cldnd1, Clptm1l, Cltc, Cmas, Cope, Cops9, Cox4i1, Cox5b, Cox6a1,
Cpne6, Creb3l1, Crh, Crip2, Crlf2, Ctsf, Ctsl, Ctss, Ctxn2, Dad1, Dctn3, Ddah1, Dolk, Dpys, Dusp3, Dynll1, Dynlrb1, Dynlrb2, Eef1e1, Eif1, Eif4g2, Eif5, Eif6, Emc7, Ercc1,
Erp29, F2r, Fabp3, Fabp5, Fam174a, Fkbp1a, Fth1, G6pd, Gabra1, Gabrg2, Gnas, Gng3, Golm2, Gpr158, Gprasp2, Gsto1, Hcfc1r1, Hint1, Hmgn3, Hprt1, Hsd17b12, Hspa5, Hspa8, Hspe1, Htra1,
Impdh2, Kcmf1, Klhl13, Ldha, Peg3, LOC102549726, LOC363306, LOC683751, Rps2-ps42, Lsm4, Ly6h, Maged1, Mageh1, Mboat7, Mdh1, Arxes1, Micos10, Minpp1, Mllt11, Mmd, Morf4l1, Mrfap1, Mrpl41, Mrps26, Mrps7,
mt-Cytb, mt-Nd1, Mt2, Myh10, Myl6, Ndfip1, Ndn, Ndrg2, Ndufa12, Ndufb11, Ndufb2, Ndufb6, Ndufc2, Nedd8, Nell1, Nipsnap3b, Nme1, Nop10, Npdc1, Nrsn1, Nucb1, Oacyl, Opn3, Ostc, Oxr1,
Oxt, P4htm, Pa2g4, Pam, Pam16, Pcbp1, Pcp4, Pdia6, Pdlim7, Pdyn, Pfdn4, Pomp, Ppa1, Ppp1ca, Ppp2cb, Praf2, Prdx2, Prkcsh, Prnp, Procr, Psma6, Psma7, Psmb3, Psmb5, Psmc2,
Psmd10, Psmd6, Ptprn, Ptprn2, Rab11a, Rabac1, Ran, Rasd1, Reep5, Resp18, Rexo2, Adissp, Rnf138l1, Smim26, Rit2, Rnasek, Rpl9, Rpn1, Rps23, Rps28, Rps29, Rraga, Rsph9, Ruvbl2, S100a10,
Saraf, Sars1, Scg2, Scn3a, Sec61b, Selenok, Selenom, Serinc3, Sgk1, Sh3bgrl3, Skic8, Slc17a6, Slc20a1, Slc25a22, Slc25a3, Slc3a2, Slc45a1, Slc7a1, Slc7a14, Slc7a3, Slc7a5, Smim14, Snap25, Sparc, Spcs1,
Spcs3, Spint2, Sri, Ssr4, Sst, Stard3nl, Stmn3, Stub1, Swi5, Synj1, Syt5, Tcp1, Th, Thoc7, Tm2d3, Tmbim4, Tmed10, Tmed3, Tmem130, Tmem163, Tmem178a, Tmem248, Tmem35a, Tmem59, Tmem62,
Tmsb15b2, Tmx1, Tmx4, Tnfaip6, Tomm20, Tppp3, Tprg1l, Tspan13, Tspan5, Tuba1c, Tubb2a, Tubb2b, Tulp4, Txn1, Ubb, Ubxn1, Uchl1, Uqcrb, Uqcrq, Usp14, Usp29, Vapa, Vgf, Wdr1, Ywhab,
Zcchc12, Giot1, Zwint

Down-regulated or lower (322):
Abhd3, Acbd5, Acly, Acss2, Actb, Add3, Adgrb1, Agt, Ahnak, Alcam, Aldh1a2, Aldh1l1, Amd1, Ampd3, Apod, Apoe, Aqp4, Atp1a2, Atp1a3, Atp1b2, Atp5mf, Atp5pd, Atrn, Bcas1, Bhlhe41,
Bin1, Brsk1, Cbx6, Ccni, Cd302, Cd9, Cdkn1c, Cfh, Chchd2, Cic, Ckb, Cldn11, Clk1, Clu, Cmtm5, Cnih1, Cnp, Coch, Col11a2, Col1a2, Col3a1, Colec12, Cox7b, Cpe, Crabp2,
Csrp1, Cst3, Ctnna1, Ctnnd2, Ctsh, Cyb5a, Dbp, Dpysl2, Dstn, Dync1li2, Ednrb, Eef1a1, Eef1g, Eid2, Eif4a2, Eif4ebp2, Eno2, Enpp2, Evi2a, Fabp7, Fads1, Fam120a, Fat1, Fbxo3, Fcer1g,
Fkbp9, Fn3krp, Fstl5, Ftl1, Fxyd1, G3bp2, Gad1, Gal, Gamt, Gap43, Gfap, Gja1, Gjb2, Glud1, Gnai2, Gng10, Gpi, Gpld1, Gpm6a, Gpr37, Gpr37l1, Gprc5b, Gpx1, Gsta1, Gsta4,
Gstm1, Gstm5, Gstm7, Gstt3, H2az1, H3f3b, Hap1, HBA1, Hbb-b1, Hcrt, Hdac2, Hgs, Hibadh, Hmgcs1, Hmgn1, Hmgn2, Hnrnpa0, Hsbp1, Hspa12a, Hsph1, Igf2, Igfbp2, Itm2c, Itprid2, Kcnc1,
Klhl9, Laptm4a, Laptm4b, Lcat, Lix1, Aatk, Hbbl1, Eef1a1l2, LOC100360491, LOC100362049, LOC100912093, Sox2, LOC100912727, Hba-a3, Micos13, Rbbp4, H2az2, Hbb-bt, Unc80, Arln, Lrp1, Lyz2, Map2, Marcks, Marcksl1,
Mbp, Mid1ip1, Mif, Mlc1, Mmd2, Mobp, Msmo1, mt-Nd3, Naca, Nadk2, Nap1l5, Ncoa4, Ndrg4, Ndufa1, Ndufa11, Ndufa8, Ndufb10, Ndufb4, Ndufs2, Nefm, Negr1, Nnt, Nptx1, Ca2, Ntsr2,
Oat, Ogn, Oxct1, Nupr1, Pdpn, Pfdn5, Pgk1, Pgpep1, Phactr1, Phgdh, Phpt1, Plagl1, Plcl1, Plp1, Plpp3, Ppia, Ppp1r1a, Ppp3ca, Prdx6, Psap, Psmc5, Ptgds, Ptma, Ptn, Pygb,
Qdpr, Rab1a, Ramp1, Rarres2, Rbp4, Rcn2, C19h1orf198, Fmnl2, Rgma, Rlbp1, Rnase4, Rnd2, Rnf180, Rpl11, Rpl12, Rpl13a, Rpl15, Rpl17, Rpl21, Rpl24, Rpl26, Rpl27, Rpl29, Rpl30, Rpl31,
Rpl34, Rpl35, Rpl36a, Rpl37, Rpl4, Rpl5, Rpl6, Rpl7, Rpl8, Rplp0, Rplp1, Rps10, Rps11, Rps12, Rps14, Rps15, Rps15a, Rps16, Rps17, Rps18, Rps19, Rps2, Rps20, Rps24, Rps25,
Rps26, Rps27, Rps3, Rps4x, Rps5, Rps7, Rpsa, Rsrp1, S100a1, S100a13, S100a16, S100b, Scd, Scg5, Scoc, Sdc4, Sdha, Sec62, Septin4, Serpine2, Shroom2, Skp1, Slc12a5, Slc13a3, Slc13a4,
Slc25a18, Slc32a1, Slc6a1, Slc6a20a, Slc7a11, Snhg11, Snrpel1, Spon1, Srrm2, Stmn1, Stmn4, Stx1b, Suclg2, Sult4a1, Sumo2, Sypl1, Tagln, Tceal1, Tent4b, Thy1, Timp3, Tma7, Tmem14a, Tmem176a, Tmem176b,
Tpi1, Tppp, Tpt1, Tril, Tsc22d3, Tspan3, Tspan7, Tspyl4, Tst, Ttr, Ttyh1, Tuba4a, Uba3, Ubc, Ugp2, Uqcc2, Uqcr11, Vim, Vtn, Wsb1, Yjefn3, ZH16

Set: Dehydration C0011175 rat GSE4130 sample 210
Study: GSE4130
